# LJP005 BT20 24H-withaferin-a-3.33

Organism: Homo sapiens
Source: Enrichr library LINCS L1000 Chem Pert
Set type: genes differentially expressed after treatment with a drug or compound
Resource: https://clue.io/

Up-regulated or higher (83):
ANKRD10, ATF3, BAG3, BTG2, BTG3, CCN2, CCNL1, CDKN1A, CEMIP, CEMIP2, CHIC2, CKB, CREM, CTH, CTSZ, DDIT3, DNAJB1, DNAJB9, DUSP1, DUSP14, DUSP2, DUSP5, EGR1, EGR3, EIF5,
EZR, FADS1, FOLR1, FOS, FOSB, FOSL1, G0S2, GAB2, GADD45A, GADD45B, GATA2, GLRX, HBB, HBEGF, HERPUD1, HEXIM1, HMGCS1, HMOX1, HSPA6, ID2, IER2, IER3, IFI30, IFRD1, IL6,
JUNB, JUND, KDM3A, KRT18, LDLR, LEF1, MAFF, MAP1LC3B, MAPT, MIR22HG, MLF1, NR4A1, NR4A2, ODC1, OXSR1, PELI1, PHLDA1, PPARG, PPP1R15A, RAB11FIP2, RELB, RGS16, RNF103, RRAGD, RSRC2,
RUNX3, SAT1, SERPING1, SQLE, STXBP6, TUBB2A, TXNL4B, ZFP36

Down-regulated or lower (48):
- ABLIM1 (actin binding LIM protein 1)
- ADAM10 (ADAM metallopeptidase domain 10)
- ADAR (adenosine deaminase RNA specific)
- AQP3 (aquaporin 3 (Gill blood group))
- ARL6IP5 (ARF like GTPase 6 interacting protein 5)
- ASPM (assembly factor for spindle microtubules)
- ATMIN (ATM interactor)
- B4GALT5 (beta-1,4-galactosyltransferase 5)
- C2CD5 (C2 calcium dependent domain containing 5)
- CA12 (carbonic anhydrase 12)
- CCNB2 (cyclin B2)
- CDC20 (cell division cycle 20)
- CDC25B (cell division cycle 25B)
- CRABP2 (cellular retinoic acid binding protein 2)
- CSTA (cystatin A)
- DAG1 (dystroglycan 1)
- DEPDC1 (DEP domain containing 1)
- DLGAP5 (DLG associated protein 5)
- EFEMP1 (EGF-like fibulin extracellular matrix protein 1)
- ERBB2 (erb-b2 receptor tyrosine kinase 2)
- FAM120A (family with sequence similarity 120 member A)
- GABRP (gamma-aminobutyric acid type A receptor subunit pi)
- HMG20B (high mobility group 20B)
- HMGB3 (high mobility group box 3)
- HOPX (HOP homeobox)
- IFI44L (interferon induced protein 44 like)
- IGFBP6 (insulin like growth factor binding protein 6)
- KIF20A (kinesin family member 20A)
- LGALS3BP (galectin 3 binding protein)
- LPCAT1 (lysophosphatidylcholine acyltransferase 1)
- MRTFB (myocardin related transcription factor B)
- NAV2 (neuron navigator 2)
- NFIB (nuclear factor I B)
- NR2F2 (nuclear receptor subfamily 2 group F member 2)
- NRP1 (neuropilin 1)
- PDZRN3 (PDZ domain containing ring finger 3)
- PIEZO1 (piezo type mechanosensitive ion channel component 1 (Er blood group))
- PLK1 (polo like kinase 1)
- PSMB8 (proteasome 20S subunit beta 8)
- RARRES1 (retinoic acid receptor responder 1)
- RNASE1 (ribonuclease A family member 1, pancreatic)
- SCAND1 (SCAN domain containing 1)
- SELENOW (selenoprotein W)
- SUCLG2 (succinate-CoA ligase GDP-forming subunit beta)
- TIMM9 (translocase of inner mitochondrial membrane 9)
- TOP2A (DNA topoisomerase II alpha)
- TRIM14 (tripartite motif containing 14)
- TRIM16 (tripartite motif containing 16)
